# NFYA (DataSet_01_131)

Organism: Homo sapiens
Source: KnockTF
Method: differential expression after knockdown or knockout of a transcription factor or cofactor; direction is not given

Most changed genes, in the source's order (500):
SERPINB4, PRG4, SERPINB3, CLCA2, GALNT7, H2BC4, H2BC21, CDKN1A, SELENOM, SERPINB2, GBP2, YPEL5, CRISP3, PLSCR4, PEX11B, AHNAK2, SNAI2, BACE2, ARHGAP11A, CARD6, ADAMTS1, ADAMTS5, HACD2, BCAR3, COQ5,
AHR, S100A8, NPEPPS, ACP3, SLC16A6, CYP4F3, SELENOP, FAM43A, KBTBD6, SEC24A, CSMD3, PLCD4, SHQ1, STX12, YTHDF3, POLR3GL, HPSE, ANKRA2, UHRF1, ACTA2, DHRS11, IRX3, ZHX1, ROBO1, KIFAP3,
PJVK, MFSD6, ATXN7L3B, ASZ1, RAPGEF4, FGL1, OSCP1, RASA1, RSPH1, GYG1, PPDPFL, TNFSF10, NUPR1, HMGN1, F3, CYP1B1, RND3, NR4A2, ZDBF2, SMAGP, TOR1AIP1, PIGV, IRS2, SPAG1, TENT5B,
TMEM64, ZNF165, TUBG1, CLIC3, CLTRN, NFE2, ZMAT3, SNX16, C6orf120, MPZL2, ARFGAP3, MOSPD1, AMOTL2, LMBR1L, ABHD5, SLC6A15, DZIP3, DCP1A, LCN2, CRIM1, C3, YDJC, STC2, SACK1D, NRIP1,
IRF9, DUSP7, GDPD1, ID3, SYNC, DDB2, ARID3A, GLIS3, SCO1, BTN3A3, AUH, PGBD1, MCRS1, NFYB, GCNA, RNASE4, IFI27, CCNJ, YPEL3, CADPS2, MID1, TIMP2, RAB2B, DORIP1, RRM2B,
SPIN4, EIF4EBP1, ACSF2, PTP4A1, HNRNPUL2, DIXDC1, PLEKHA3, ASL, IFT70B, LDLRAD3, SH3D19, MKNK2, TMPO, CIRSR, INHBE, MYBL2, C4BPB, GIMAP2, ZNF862, CXCR4, ENDOG, MRPS30, GFPT2, KDM2B, FAM168A,
ACE2, MYO5C, HINT2, DHFR2, CFH, PPCS, TFF1, OSBPL11, CEBPD, TMEM117, RAB8A, DMKN, CPB1, GLMP, HEY1, TXNIP, CYP4F12, SHISAL1, LAMA1, IGBP1, PC, TBC1D9, SESN1, BBS12, ZFP90,
OPTN, ACOX2, SVOPL, EIF5A2, PBXIP1, POLD4, VSIR, H2AC6, ERCC4, TM4SF1, S100A9, SPC25, DPP3, CCN2, PSAT1, SRM, HEATR3, NDRG3, HASPIN, SUSD6, BAMBI, GDA, DPH2, APOBEC3B, COL5A1,
CPT1C, NUS1, REEP1, BTG2, TOMM40L, CASTOR3P, TULP3, PCSK9, PAN3, FOXF2, C1orf198, NIPSNAP3A, WIPI1, SLITRK6, HOXA5, LXN, PRNP, GAS2L3, ZBTB41, ZBTB2, CCDC92, ALPP, TRIM16, ITPRIPL2, CP,
PALLD, H2BC5, KLF4, C4BPA, MAL2, FAR1, THOC6, TMEM123, CDV3, GFUS, CDC26, WDR24, PTPRM, XPC, FRAT2, BLMH, RHOBTB1, HHIPL2, SLC12A6, GPR160, CEP57, SLC7A11, BZW1, PGBD4, SLC35F2,
DAB2, SLC25A32, C11orf65, VAV3, HMGB3P1, EFHC1, H2AC8, ANXA4, RETSAT, PCSK1, WDR31, SRFBP1, ATP1B1, JPH1, CBLL1, CCDC28A, CHIC2, OTUD1, SPINK5, SKA1, CTBS, SLC22A1, PKDCC, TUBB2A, AMIGO2,
RNF10, BEND3, SINHCAF, BLCAP, EID2B, FKBP5, TP53TG1, ERMAP, PI3, SACS, NINJ2, STEAP1, BNIP3L, RANGRF, SHMT2, KIF18B, FAS, SPINK13, SCYL3, SYNGR3, PTGES, FANCG, GALNT12, H1-2, PSMD11,
DUSP2, PLAT, CAP2, RAI14, ZBED3, RBKS, PIGP, PLBD2, SEH1L, PDE1A, SH3BGR, CYB5D2, ANK3, AMDHD1, TNNC1, IL1R1, FTSJ1, IFI6, PIGZ, CDC45, GPS2, PLAGL1, BCL6, ST3GAL5, KCNH5,
TCIM, SLC7A5, TUBA1A, THAP1, MST1, MAD2L1, ITPRID2, ZNF580, TMEM219, SEMA3G, WDR5B, SUMF1, TLCD2, CXCL3, SGO1, DAG1, SERPINF1, LHFPL2, HNRNPR, EPPK1, GEMIN5, CPNE1, SLC23A1, SLC41A1, TGFBI,
GSTZ1, SCARA3, PAQR8, PPP3CB, SETD7, RAB8B, TMEM138, DCAF12, ATF4, CACNA2D3, AHNAK, CCNY, KCTD10, MSI2, DNLZ, C11orf71, CRB1, NID2, EXO1, PPIC, SLC33A2, IFT88, TWNK, CCNG2, RPS27L,
IVD, GLTP, MMUT, IL10RB, JUN, AMN1, SLPI, PABIR2, NMRAL2P, CD55, MAF1, MGAT4B, CSRP1, SLC27A4, ERCC1, PHF5A, BMP2, SARM1, VWA5A, BMP5, NHLRC3, ERRFI1, LYSMD2, TTK, DEPDC1,
PLEKHF2, DLGAP5, KYAT3, RNF125, GPAM, COX7C, MSTO1, SOCS5, DRAM2, RRAS, MRPL35, CSRNP1, U2AF1L4, HLX, ARPC3, SLC3A2, PPP1CC, CCDC138, SON, PIH1D1, GPC5, THBS3, STIL, LPXN, FZD6,
AKR1A1, PGM2L1, TRANK1, PPP1R12A, NAGK, NUDT15, CEMIP2, SELENOO, GLIS2, RRN3, SPATA2, LSM7, GABPB1, GNAI1, AIRIM, UBE2S, ENO2, CLDN7, LOC100131564, OLFML2A, CCDC86, SS18, ASAP1, MYT1L, DECR2,
FAF2, SYT13, TCF12, CPOX, EEIG2, RPS6KA1, PTPRR, ACADSB, FJX1, FZD10, ADGRL4, POPDC3, CAV1, RHOU, PBX4, FBXW4, PNRC1, LHX2, NUP43, GPN1, FGF13, TOE1, XPR1, RHBDF1, PPP1R2,
AURKB, KIAA1586, RSKR, EFNA1, KIF2C, PPP2R2D, TNFAIP3, NCKAP5, HMGCL, DECR1, MAPKAP1, FLII, ARSB, GCLM, LRP10, TNFRSF12A, RPL22L1, DDN, RWDD2A, POP5, TSPYL4, ZNF329, TMEM47, KLHL26, TTLL1
